# CPC006 HCT116 6H-curcumin-48.0

Organism: Homo sapiens
Source: Enrichr library LINCS L1000 Chem Pert
Set type: genes differentially expressed after treatment with a drug or compound
Resource: https://clue.io/

Up-regulated or higher (112):
HAVCR1, PLCE1, ETF1, AAGAB, TGFB1, PHGDH, BBIP1, IDH3B, HNRNPA3, HAX1, IL22RA1, ST8SIA3, UBQLN2, NOS2, DRD1, DOCK6, PDPK1, KCNJ1, NSUN6, PMPCA, MEIS3P1, ADRA1A, GLO1, CDK5R1, MTMR7,
C11orf71, ABCE1, ASMTL, CCDC91, CEP104, EPS15, IL16, PMP22, BSPRY, ABCC6, RMC1, HOMER2, NFIB, ENSA, LDB1, ERAL1, NREP, CCDC59, RGS9, FAM234B, BRCA1, CLCNKB, CNOT8, PTK2B, NPHP4,
LMF2, CFAP298, NBR1, ASAP2, FTSJ1, TM4SF1, EI24, KLHL27, RARB, PIP, HBB, IL17RC, PATZ1, EPS8, PAX4, LRPAP1, ATP2B1, PNLIPRP2, CCND2, TATDN2, VPS26C, MAP2K2, ZWILCH, CD44, IDH2,
IER3IP1, NR0B1, PPAN, P4HA2, GM2A, BMP3, AGER, HSP90B1, MELK, IFT81, LPCAT4, DICER1, ITGB3, C2orf68, SHTN1, DTNA, ERBB3, HSPH1, ZXDC, CD40, NCR3, DTL, SIRT3, INSL4, CASQ1,
ST3GAL6, NPBWR2, RETREG2, ZWINT, GFAP, PRCP, ODR4, MT1G, NR2F6, PIP4K2A, ADH5, IL27RA

Down-regulated or lower (87):
JMJD6, NUS1P3, ANKRA2, OXA1L, CCDC40, CANX, BRCA2, NCOA3, CHIC2, OR2W1, PTPRA, REEP4, PSMD2, NGRN, NQO2, AMDHD2, CUL4B, RFX5, RECK, GTF2IRD1, ZSCAN12, RREB1, BPIFA1, ZNF783, GAPVD1,
CENPE, PGAM1, CARMIL1, IPO13, IPO9, ZNF862, RHOV, NPEPL1, LIPA, LINC01565, ANXA11, ATP2C1, AUH, FMO2, PIK3R3, SORBS3, ABCF1, FAM149A, BMP7, ASGR2, INPP1, ZYX, MAPKAPK2, MARS1, CCDC33,
EGFR, ETHE1, RNMT, RPL18, DEPDC5, AP3S2, CBX8, HOXD10, EED, PKLR, CYP2E1, ITCH, FBXL6, MAP3K12, AMACR, HSPA13, PLXNA1, CD209, ABLIM1, PSME2, SOX11, RPA1, SLC3A2, FKBP4, STAT5B,
EDA2R, CLCA2, CTSD, AQP1, KCNK7, MAPK1IP1L, IFT122, DNAJC16, SGCB, BHLHE40, ANO2, ARSD
